Organism: Homo sapiens
Source: Enrichr library LINCS L1000 Chem Pert Consensus Sigs
Set type: genes differentially expressed after treatment with a drug or compound
Resource: https://maayanlab.cloud/sigcom-lincs/#/Download

Up-regulated or higher (247):
ACAT1, ACKR1, ACTA2, ACTG2, ADAMTS1, ADH1B, AKR1B10, AKR1C1, AKR1C2, AKR1C3, ALDH3A1, ALDH3A2, ALDH8A1, ANXA1, AOC1, APOD, AREG, ASRGL1, ATP2B2, ATP6V1B1, ATP6V1D, B4GALT6, BHMT, BHMT2, BIN1,
BMP7, BPGM, C1S, C3, C7, CA12, CALB1, CAMK2N1, CAV2, CCDC198, CD200, CD48, CD59, CD9, CDH6, CEACAM5, CETN2, CFI, CHEK2, CHI3L1, CHL1, CHMP6, CHRDL1, CLDN10, CLU,
COL6A1, CP, CRNN, CRYBG1, CST1, CXCL1, CXCL5, CXCL8, CYB5A, CYP1A1, CYP3A5, DEFB1, DEPP1, DERA, DGKA, DHRS3, DLD, DMAC2L, DNAJC12, DOK5, EAPP, ECHDC1, ECM1, EIF1AY, EMP1,
EMX2, EPHA2, EPN2, EPS8, F2RL1, FABP5, FABP7, FAM107A, FOXG1, FXYD2, GALNT14, GDF15, GLDC, GNE, GPX3, GRIA2, GYPC, HBB, HEBP2, HGF, HIGD1A, HLA-DQA1, HMGA1, HP, HSPA8,
HSPB8, ICAM3, ID1, IFI27, IFI44, IFI6, IFT46, IGFBP4, IL13RA2, IL1R1, ITGAE, KCNJ15, KCNJ16, KDM5D, KLK10, KLK6, KLK7, KLK8, KRT13, KRT23, LACTB2, LAMA3, LAMC2, LAP3, LSM5,
LXN, LYPD1, MAL, MCOLN1, MDK, MGLL, MGP, MMD, MMP7, MPZL2, MRPL15, MRPL33, MS4A6A, MUC16, MUC4, MYH11, MYLK, NAMPT, NEDD9, NFIB, NME1, NME5, NMNAT2, NNMT, NPAS2,
NPIPB3, NR2F6, NRCAM, NRP1, NSDHL, NUDT9, OAS1, PAMR1, PARP2, PHLDA1, PLA2G2A, PLAAT3, PLAC8, PLGRKT, PLLP, PLN, PLPP1, PLSCR1, PODXL, PON2, PPA1, PSIP1, PSMA6, PSMB8, PSMB9,
PSMC6, PTBP2, PTN, RAB11FIP2, RAMP1, RBBP8, RBP4, RELB, REV3L, RHCG, RIDA, RLN1, RLN2, RNASET2, RND3, RPS4Y1, RRS1, S100A11, S100A2, S100A8, SALL1, SC5D, SCEL, SCNN1A, SDHD,
SERPINB2, SHMT1, SLC17A3, SLC27A2, SLC34A2, SLC39A8, SLC3A1, SMAGP, SNAP25, SORBS1, SORL1, SPINK1, SPON1, SPP1, SPR, SPRR3, SPRY1, SPRY2, ST3GAL6, STEAP1, SYBU, TACSTD2, TBC1D8, TCIM, TFPI,
TFPI2, TGM2, TIMM8B, TIMP4, TJP2, TM4SF1, TM4SF4, TMEM100, TMX4, TNC, TNFAIP2, TRIM29, TRIM38, TRIM9, TXNDC9, UCHL1, UPP1, USP6NL, VWA5A, WDTC1, WFDC2, ZBTB20

Down-regulated or lower (239):
ABAT, ABL1, ACKR3, ADAM12, ADAMDEC1, ADCY7, ADCY9, ADRB2, AHNAK, AK4, ALDOA, AMDHD2, ANKRD27, APBB2, APOA1, APOB, ARHGAP25, BASP1, BCOR, BMI1, BNIP3, BNIP3L, BRD2, CA2, CAPN2,
CCDC92, CCL8, CCR5, CD164, CD83, CDC20, CDH11, CDKN1C, CDKN2AIP, CGA, CHN2, CHST15, CHST2, CLCA2, CLGN, CLIC3, CNOT7, COL10A1, COL11A1, COL15A1, COL16A1, COL4A5, COL5A1, COL9A2, COMP,
CPS1, CRABP1, CTSZ, CX3CR1, CXCL9, CXCR4, DBP, DDHD2, DENND1B, DIO2, DLK1, DMD, DNAJA3, DSP, EFHD1, ELP1, ENO3, ENPP1, EPYC, ETS2, EXOC7, F13A1, FBN1, FBN2, FGFR3,
FOXN3, FXR1, FZD2, GALNT7, GAS1, GASK1B, GATA3, GCH1, GFRA1, GJA1, GLS, GNA11, GOLGA8A, GOLM1, GPC3, GPER1, GPI, GREM1, GZMA, GZMB, GZMH, HEPH, HHEX, HIC2, HSPA13,
IKZF1, ITGAM, JMJD6, JUNB, JUP, KDM3A, KIF5B, KLF5, KRAS, LAMB1, LOX, LOXL2, LRRC15, LSS, LTF, LUM, MAF, MAGEA12, MAGEA3, MAGEA6, MAN2A1, MARCKS, MEP1A, MFAP5, MICAL2,
MMP11, MMP9, MXI1, MXRA7, MYB, MYBPC2, MYH3, MYLIP, NDRG1, NEFH, NEFM, NHERF1, NLRP2, NOTCH1, NUPR1, NXF3, OGN, OLFM1, OLFM4, OLFML2A, OLFML2B, OMD, OSBPL10, OSR2, P4HA1,
PCSK6, PDIA3, PDPK1, PEG10, PEG3, PGF, PHACTR2, PLA2G7, PLAGL1, PLCB3, PLEK, PLOD1, PLOD2, PLXNC1, PLXND1, PNKP, PPP1CC, PPP2R5E, PRF1, PRKAR1A, PRKCB, PRSS12, PRSS8, PTCH1, PXDN,
PYCARD, RAB8A, RAP2A, RASGRP3, RASSF2, RC3H2, REEP1, RGS16, RGS4, RHOBTB3, ROBO1, RTN2, RYBP, SCGB2A2, SDC2, SEC16A, SEMA3C, SERPINF1, SH3BGRL, SHC1, SHOX2, SI, SIDT2, SLAMF7, SLC2A1,
SLC2A5, SLC35D1, SLC38A1, SLC39A14, SLC7A5, SNAI2, SOX11, ST3GAL5, STAP2, STAR, STK26, SULT1A1, TARP, TCFL5, TENT5A, TES, TFF1, TFF3, TFRC, TGFB1, TIMP3, TMEM45A, TMT1A, TNFSF4, TNNI2,
TNNT1, TNS3, TPD52, TRIM36, TRPM4, TUBB6, TWIST1, TXNIP, UBA1, VEGFC, VLDLR, VNN1, WDR45B, ZCCHC14

Set: MW-MITF10
